Organism: Homo sapiens
Source: Harmonizome dataset CMAP Signatures of Differentially Expressed Genes for Small Molecules
Set type: small molecule perturbation
Association: gene-small molecule associations by differential expression of gene following small molecule perturbation
Measurement: gene expression by microarray

Increased expression (99):
- ACTG2 (actin gamma 2, smooth muscle)
- ACTR5 (actin related protein 5)
- ADAM20 (ADAM metallopeptidase domain 20)
- ADCY6 (adenylate cyclase 6)
- AFAP1 (actin filament associated protein 1)
- ARAP1 (ArfGAP with RhoGAP domain, ankyrin repeat and PH domain 1)
- ARR3 (arrestin 3)
- ATG10 (autophagy related 10)
- BACH1 (BTB domain and CNC homolog 1)
- BCL11B (BCL11 transcription factor B)
- BCL3 (BCL3 transcription coactivator)
- BIN1 (bridging integrator 1)
- C1orf159 (chromosome 1 open reading frame 159)
- CALML4 (calmodulin like 4)
- CARD14 (caspase recruitment domain family member 14)
- CCDC71 (coiled-coil domain containing 71)
- CCR7 (C-C motif chemokine receptor 7)
- CD300A (CD300a molecule)
- CD53 (CD53 molecule)
- CD79B (CD79b molecule)
- CDC42BPA (CDC42 binding protein kinase alpha)
- CEP164 (centrosomal protein 164)
- CHST1 (carbohydrate sulfotransferase 1)
- COL4A2 (collagen type IV alpha 2 chain)
- CYP2A7 (cytochrome P450 family 2 subfamily A member 7)
- CYP2C9 (cytochrome P450 family 2 subfamily C member 9)
- DLGAP4 (DLG associated protein 4)
- DPF1 (double PHD fingers 1)
- DPY19L1P1 (DPY19L1 pseudogene 1)
- EDIL3 (EGF like and discoidin domains 3)
- EPOR (erythropoietin receptor)
- FLOT1 (flotillin 1)
- GAB1 (GRB2 associated binding protein 1)
- GALNT3 (polypeptide N-acetylgalactosaminyltransferase 3)
- GK (glycerol kinase)
- HLA-J (major histocompatibility complex, class I, J (pseudogene))
- HP1BP3 (heterochromatin protein 1 binding protein 3)
- HRH4 (histamine receptor H4)
- IFT38 (intraflagellar transport 38)
- IRS2 (insulin receptor substrate 2)
- ISG20 (interferon stimulated exonuclease gene 20)
- KAZN (kazrin, periplakin interacting protein)
- KCNB1 (potassium voltage-gated channel subfamily B member 1)
- KCNE4 (potassium voltage-gated channel subfamily E regulatory subunit 4)
- MAPKAPK2 (MAPK activated protein kinase 2)
- MARK2 (microtubule affinity regulating kinase 2)
- MAX (MYC associated transcriptional regulator X)
- MED12 (mediator complex subunit 12)
- MTCL2 (microtubule crosslinking factor 2)
- MUC8 (mucin 8)
- NCAN (neurocan)
- NR0B2 (nuclear receptor subfamily 0 group B member 2)
- PIP5K1C (phosphatidylinositol-4-phosphate 5-kinase type 1 gamma)
- PKD1L1-AS1 (PKD1L1 antisense RNA 1)
- PLXNB1 (plexin B1)
- POFUT1 (protein O-fucosyltransferase 1)
- PON1 (paraoxonase 1)
- PORCN (porcupine O-acyltransferase)
- PRB1 (proline rich protein BstNI subfamily 1)
- PRKX (protein kinase cAMP-dependent X-linked catalytic subunit)
- PTDSS2 (phosphatidylserine synthase 2)
- QKI (QKI, KH domain containing RNA binding)
- QTMAN (queuosine-tRNA mannosyltransferase)
- RAB35 (RAB35, member RAS oncogene family)
- RANBP10 (RAN binding protein 10)
- RPL7 (ribosomal protein L7)
- RPS4Y1 (ribosomal protein S4 Y-linked 1)
- RUFY3 (RUN and FYVE domain containing 3)
- SCARA3 (scavenger receptor class A member 3)
- SECTM1 (secreted and transmembrane 1)
- SEMA7A (semaphorin 7A (JohnMiltonHagen blood group))
- SIGLEC15 (sialic acid binding Ig like lectin 15)
- SIRT3 (sirtuin 3)
- SIRT5 (sirtuin 5)
- SLC10A1 (solute carrier family 10 member 1)
- SLC16A3 (solute carrier family 16 member 3)
- SLC24A1 (solute carrier family 24 member 1)
- SLC5A2 (solute carrier family 5 member 2)
- SLC66A1 (solute carrier family 66 member 1)
- SNPH (syntaphilin)
- SP1 (Sp1 transcription factor)
- TBC1D22A (TBC1 domain family member 22A)
- TBCD (tubulin folding cofactor D)
- TENT5C (terminal nucleotidyltransferase 5C)
- TGM2 (transglutaminase 2)
- TRPC3 (transient receptor potential cation channel subfamily C member 3)
- TTLL3 (tubulin tyrosine ligase like 3)
- USP2 (ubiquitin specific peptidase 2)
- WDCP (WD repeat and coiled coil containing)
- WIPI1 (WD repeat domain, phosphoinositide interacting 1)
- WNT16 (Wnt family member 16)
- WWP2 (WW domain containing E3 ubiquitin protein ligase 2)
- XRCC3 (X-ray repair cross complementing 3)
- ZFPL1 (zinc finger protein like 1)
- ZNF324 (zinc finger protein 324)
- ZNF639 (zinc finger protein 639)
- ZNF778 (zinc finger protein 778)
- ZSCAN32 (zinc finger and SCAN domain containing 32)
- ZYX (zyxin)

Decreased expression (96):
- LY6D (lymphocyte antigen 6 family member D)
- LGALS3BP (galectin 3 binding protein)
- PLEKHA6 (pleckstrin homology domain containing A6)
- CCNE1 (cyclin E1)
- RHPN1-AS1 (RHPN1 antisense RNA 1)
- ARHGAP5 (Rho GTPase activating protein 5)
- POLR1B (RNA polymerase I subunit B)
- SCAI (suppressor of cancer cell invasion)
- SCGB2A2 (secretoglobin family 2A member 2)
- TRMU (tRNA mitochondrial 2-thiouridylase)
- MSI1 (musashi RNA binding protein 1)
- ZBED1 (zinc finger BED-type containing 1)
- PLCXD1 (phosphatidylinositol specific phospholipase C X domain containing 1)
- STAG3L4 (STAG3 cohesin complex component like 4 (pseudogene))
- LZTR1 (leucine zipper like post translational regulator 1)
- NUBPL (NUBP iron-sulfur cluster assembly factor, mitochondrial)
- HSD17B1 (hydroxysteroid 17-beta dehydrogenase 1)
- ELSPBP1 (epididymal sperm binding protein 1)
- GNL1 (G protein nucleolar 1)
- SPIDR (scaffold protein involved in DNA repair)
- LMO2 (LIM domain only 2)
- LRP2 (LDL receptor related protein 2)
- LOC100286895 (cell division cycle 27 homolog pseudogene)
- CHKB (choline kinase beta)
- RIBC2 (RIB43A domain with coiled-coils 2)
- HSPA1L (heat shock protein family A (Hsp70) member 1 like)
- ACAD8 (acyl-CoA dehydrogenase family member 8)
- GABPA (GA binding protein transcription factor subunit alpha)
- CYP1A1 (cytochrome P450 family 1 subfamily A member 1)
- PACS1 (phosphofurin acidic cluster sorting protein 1)
- FGD6 (FYVE, RhoGEF and PH domain containing 6)
- KREMEN2 (kringle containing transmembrane protein 2)
- COL4A5 (collagen type IV alpha 5 chain)
- ACVR1 (activin A receptor type 1)
- SMPDL3B (sphingomyelin phosphodiesterase acid like 3B)
- DHRS3 (dehydrogenase/reductase 3)
- ACIN1 (apoptotic chromatin condensation inducer 1)
- ATP8B2 (ATPase phospholipid transporting 8B2)
- CXADR (CXADR cell adhesion molecule)
- SLC46A3 (solute carrier family 46 member 3)
- LAMA5 (laminin subunit alpha 5)
- AKAP12 (A-kinase anchoring protein 12)
- WDR18 (WD repeat domain 18)
- DCAF17 (DDB1 and CUL4 associated factor 17)
- MAMLD1 (mastermind like domain containing 1)
- DNAJC28 (DnaJ heat shock protein family (Hsp40) member C28)
- PLEKHO1 (pleckstrin homology domain containing O1)
- MBIP (MAP3K12 binding inhibitory protein 1)
- SGTA (small glutamine rich tetratricopeptide repeat co-chaperone alpha)
- DUSP5 (dual specificity phosphatase 5)
- AARSD1 (alanyl-tRNA synthetase domain containing 1)
- LRP5L (LDL receptor related protein 5 like (pseudogene))
- TRMT2A (tRNA methyltransferase 2A)
- FILIP1L (filamin A interacting protein 1 like)
- MBTD1 (mbt domain containing 1)
- MGC12488
- SEC22A (SEC22 homolog A, vesicle trafficking protein)
- BIRC7 (baculoviral IAP repeat containing 7)
- CBX4 (chromobox 4)
- TMEM242 (transmembrane protein 242)
- GTF2A1 (general transcription factor IIA subunit 1)
- PRRG1 (proline rich and Gla domain 1)
- MFSD11 (major facilitator superfamily domain containing 11)
- CNKSR1 (connector enhancer of kinase suppressor of Ras 1)
- CDON (cell adhesion associated, oncogene regulated)
- SCN1B (sodium voltage-gated channel beta subunit 1)
- FBRS (fibrosin)
- HOXC10 (homeobox C10)
- NECTIN3 (nectin cell adhesion molecule 3)
- CHST8 (carbohydrate sulfotransferase 8)
- ZCWPW1 (zinc finger CW-type and PWWP domain containing 1)
- XKR8 (XK related 8)
- RTL10 (retrotransposon Gag like 10)
- PTK6 (protein tyrosine kinase 6)
- KCNF1 (potassium voltage-gated channel modifier subfamily F member 1)
- LIN7B (lin-7 cell polarity scaffold B)
- PCSK1N (proprotein convertase subtilisin/kexin type 1 inhibitor)
- ERMAP (erythroblast membrane associated protein (Scianna blood group))
- LYPD1 (LY6/PLAUR domain containing 1)
- NOL10 (nucleolar protein 10)
- KCTD7 (potassium channel tetramerization domain containing 7)
- RAC3 (Rac family small GTPase 3)
- ACYP2 (acylphosphatase 2)
- EXOC5 (exocyst complex component 5)
- LRRC20 (leucine rich repeat containing 20)
- TPST2 (tyrosylprotein sulfotransferase 2)
- ZNF219 (zinc finger protein 219)
- H1-3 (H1.3 linker histone, cluster member)
- RFNG (RFNG O-fucosylpeptide 3-beta-N-acetylglucosaminyltransferase)
- FCHSD2 (FCH and double SH3 domains 2)
- TNFSF9 (TNF superfamily member 9)
- PCNX4 (pecanex 4)
- QPCT (glutaminyl-peptide cyclotransferase)
- MUL1 (mitochondrial E3 ubiquitin protein ligase 1)
- SEMA4A (semaphorin 4A)
- HERC4 (HECT and RLD domain containing E3 ubiquitin protein ligase 4)

Gene set: cyclizine-5525
